Organism: Homo sapiens
Source: Harmonizome dataset CMAP Signatures of Differentially Expressed Genes for Small Molecules
Set type: small molecule perturbation
Association: gene-small molecule associations by differential expression of gene following small molecule perturbation
Measurement: gene expression by microarray

Increased expression (98):
- RPS4Y1 (ribosomal protein S4 Y-linked 1)
- ZNF749 (zinc finger protein 749)
- F2RL2 (coagulation factor II thrombin receptor like 2)
- PAK5 (p21 (RAC1) activated kinase 5)
- PRMT2 (protein arginine methyltransferase 2)
- HIF3A (hypoxia inducible factor 3 subunit alpha)
- NLRP3 (NLR family pyrin domain containing 3)
- PPP1R14D (protein phosphatase 1 regulatory inhibitor subunit 14D)
- PERP (p53 apoptosis effector related to PMP22)
- EFNB3 (ephrin B3)
- CD68 (CD68 molecule)
- N4BP2L2-IT2 (N4BPL2 intronic transcript 2)
- IGLJ3 (immunoglobulin lambda joining 3)
- TRIM3 (tripartite motif containing 3)
- THBS3 (thrombospondin 3)
- RDX (radixin)
- LY6G6C (lymphocyte antigen 6 family member G6C)
- GRM7 (glutamate metabotropic receptor 7)
- RERE (arginine-glutamic acid dipeptide repeats)
- SLC24A2 (solute carrier family 24 member 2)
- CDH2 (cadherin 2)
- MMP24 (matrix metallopeptidase 24)
- PRPF18 (pre-mRNA processing factor 18)
- PKNOX2 (PBX/knotted 1 homeobox 2)
- SLC4A8 (solute carrier family 4 member 8)
- RAPGEFL1 (Rap guanine nucleotide exchange factor like 1)
- FAM120C (family with sequence similarity 120 member C)
- RPRM (reprimo, TP53 dependent G2 arrest mediator homolog)
- DOCK6 (dedicator of cytokinesis 6)
- DSCAM (DS cell adhesion molecule)
- IDS (iduronate 2-sulfatase)
- ATP9B (ATPase phospholipid transporting 9B)
- GPR35 (G protein-coupled receptor 35)
- RANBP17 (RAN binding protein 17)
- STOM (stomatin)
- FLT1 (fms related receptor tyrosine kinase 1)
- DSTYK (dual serine/threonine and tyrosine protein kinase)
- XYLB (xylulokinase)
- CAT (catalase)
- TNNT1 (troponin T1, slow skeletal type)
- FBXO22 (F-box protein 22)
- ZNF518A (zinc finger protein 518A)
- KIF24 (kinesin family member 24)
- CCN3 (cellular communication network factor 3)
- TRMT9B (tRNA methyltransferase 9B (putative))
- EIF1AY (eukaryotic translation initiation factor 1A Y-linked)
- SIT1 (signaling threshold regulating transmembrane adaptor 1)
- PDE4DIP (phosphodiesterase 4D interacting protein)
- FZD1 (frizzled class receptor 1)
- MYOF (myoferlin)
- H1-3 (H1.3 linker histone, cluster member)
- BCL2 (BCL2 apoptosis regulator)
- VCX2 (variable charge X-linked 2)
- CALD1 (caldesmon 1)
- GPRASP3 (G protein-coupled receptor associated sorting protein family member 3)
- CHPF (chondroitin polymerizing factor)
- EFEMP2 (EGF-like fibulin extracellular matrix protein 2)
- ALDH3B2 (aldehyde dehydrogenase 3 family member B2)
- DOCK5 (dedicator of cytokinesis 5)
- CAMSAP1 (calmodulin regulated spectrin associated protein 1)
- PGK2 (phosphoglycerate kinase 2)
- OGFR (opioid growth factor receptor)
- WFDC8 (WAP four-disulfide core domain 8)
- LRP2 (LDL receptor related protein 2)
- SHMT1 (serine hydroxymethyltransferase 1)
- OR2H2 (olfactory receptor family 2 subfamily H member 2)
- FCAR (Fc alpha receptor)
- KCNJ5 (potassium inwardly rectifying channel subfamily J member 5)
- NNAT (neuronatin)
- EXT1 (exostosin glycosyltransferase 1)
- NANOG (Nanog homeobox)
- MBOAT2 (membrane bound glycerophospholipid O-acyltransferase 2)
- HSF1 (heat shock transcription factor 1)
- ZC3H7B (zinc finger CCCH-type containing 7B)
- GPC1 (glypican 1)
- MR1 (major histocompatibility complex, class I-related)
- H3C8 (H3 clustered histone 8)
- ZXDB (zinc finger X-linked duplicated B)
- CHRM3 (cholinergic receptor muscarinic 3)
- PTCRA (pre T cell antigen receptor alpha)
- TMOD1 (tropomodulin 1)
- MASP1 (MBL associated serine protease 1)
- PDLIM4 (PDZ and LIM domain 4)
- NOL3 (nucleolar protein 3)
- UPF3A (UPF3A regulator of nonsense mediated mRNA decay)
- ACSBG1 (acyl-CoA synthetase bubblegum family member 1)
- SPRR1B (small proline rich protein 1B)
- SFN (stratifin)
- DLGAP4 (DLG associated protein 4)
- GGA1 (golgi associated, gamma adaptin ear containing, ARF binding protein 1)
- RB1 (RB transcriptional corepressor 1)
- GTF2A1 (general transcription factor IIA subunit 1)
- EDRF1 (erythroid differentiation regulatory factor 1)
- SLC25A23 (solute carrier family 25 member 23)
- CATSPERZ (catsper channel auxiliary subunit zeta)
- SNCA (synuclein alpha)
- MED31 (mediator complex subunit 31)
- PON1 (paraoxonase 1)

Decreased expression (97):
SYCP2, CENPB, ZNF32, PNOC, SLCO1C1, SUV39H2, INF2, TRABD, CCDC85C, MUC3A, MCOLN1, TIAM2, TMC7, RHBDD3, ANKRD2, NKX3-2, SCAMP5, SLC9A1, DHRS9, MAK, COL4A2, UNC119, BRAF, FOXN2, RFPL3,
ELP6, ADGRG2, SPR, LOC729164, APOBEC3C, GPR22, DOK3, ACAD10, MPP3, FPGS, ASPSCR1, TTLL1, OR1D2, SP1, ZNF324, CDH10, CCDC106, PARG, USB1, LNPEP, DGKG, ACOX2, INA, APOL6, AFDN-DT,
NUPR1, GPRIN2, NPFFR1, SAA4, ZNF696, CAMK4, IL4R, KCNS1, EFNA3, IDI2-AS1, CFP, PLP1, EEF1A2, ADAM15, ZNF480, BNC2, FCHO1, ZNF219, LIMS2, KIR2DS1, LRP5, MRM1, TESK1, PADI2, RNF2,
GPR19, TRAF1, RGP1, CAND2, USP20, SLC22A14, STEEP1, WDR62, GNG7, MYBBP1A, CSF3R, GPR21, RRAGB, MINDY1, AMIGO2, ZNF574, VSIG10, SNAI1, PECR, PCDHGB5, AVPI1, SPHK1

Set: foliosidine-2201
